Organism: Rattus norvegicus
Source: Enrichr library DrugMatrix
Set type: genes differentially expressed in rat or human cells and tissues after a compound
Resource: https://ntp.niehs.nih.gov/drugmatrix/

Up-regulated or higher (297):
Acadm, Acat1, Acot13, Acy1, Adora3, Auh, Akap17a, Alas1, Aldh6a1, Alkbh3, Amfr, Ankmy2, Ankrd10, Ankrd13c, Ap2m1, Arhgap18, Arhgap21, Arhgef3, Asb8, Asic3, Atp1b1, Atp5f1a, Atp5f1c, Atp5mf, Atp5po,
Babam2, Bag1, Bag3, Banf1, Bcap31, Bckdhb, Bhlhe41, Bola1, Bpnt1, Bud31, Bzw2, C1h11orf58, C1qbp, Calm2, Calm3, Cav1, Ccdc141, Ccng1, Cdk11bl1, Cdv3l1, Cep19, Chchd3, Chmp5, Chpt1, Churc1,
Ciao2b, Cidea, Cisd1, Cisd3, Cltc, Cmbl, Cnn3, Commd8, Cops2, Cops4, Coq10a, Coq3, Coq7, Cox18, Cox5a, Cox6a2, Cox7b, Cox8b, Cpt1b, Cr1l, Cryab, Cs, Cx3cl1, Cxcl11, Cyb5b,
Dapk1, Dcn, Ddit4l, Ddx50, Dennd2b, Derl1, Dlat, Dock9, Dync1li2, Dynlt3, Ece1, Echdc2, Eef1b2, Egln1, Eif3h, Eif4e, Eif5b-ps1, Emc10, Enpep, Etfb, Ewsr1, Fabp4, Fahd2a, Fam111a, Fam120a,
Fam76a, Fbxw5, Fh, Flna, Fmc1, Foxa3, Fth1, Gbe1, Glod5, Glul, Gpbp1, Gpc1, Gpcpd1, Gstp1, Hdip1, Herpud1, HIAT1, Hif1a, Hmga2, Hmgb1, Hmgn3, Hnrnpk, Hnrnpm, Hspa8, Hypk,
Ifngr1, Inha, Inhbe, Irf7, Itga7, Itpa, Ivd, Jade1, Jam2, Kars1, Kat2b, Kdelr2, Kgd4, Krcc1, Lamp1, Ldhb, Lgalsl, Lhfpl6, Lix1l, LOC690109, Lrpprc, Lsm14a, Lsm5, Luc7l2, Lypla1,
Maml3, Mavs, Mdh1, Mdh2, Mfn1, Mif, Mmp14, Morc3, Mphosph8, Mrpl28, Mrps35, Msl1, Mtarc2, Mtx2, Mybpc3, Myh9, Ndufa10l1, Ndufa3, Ndufa5, Ndufb11, Ndufb5, Ndufb7, Ndufb8, Ndufs2, Ndufs6,
Ndufv2, Nexn, Nfe2l2, Ngdn, Nisch, Nit2, Nlgn2, Nme2, Nomo1, Nptn, Nr1d2, Ostf1, Pacc1, Pcca, Pccb, Pde4dip, Pdp1, Pecr, Phb2, Pitpnb, Pitrm1, Plaat3, Pln, Plpbp, Pmpca,
Pola2, Polr2f, Popdc2, Ppfibp1, Ppp1cb, Psma5, Psme2, Ptcd3, Ptp4a3, Ptpn11, Pts, Qki, Ran, Rangrf, Rbbp7, Rbis, Rbm18, Rbm8a, Rbpms2, Rere, Rfc1, RGD1561181, Rnase4, Rnpep, Rpl23,
Rpl32, Rpl35a, Rpl39, Rps15, Rps17, Rps3a, Rps5, Rps6, Rps7-ps20, Rps8, Rreb1, Rsl1d1, RT1-DMb, Rtcb, Samm50, Sdcbp, Sesn1, Sgcb, Slc25a3, Slc25a30, Slc25a4, Slc4a1ap, Slco2b1, Smim7, Snrpel1,
Snx33, Sod1, Son, Sorbs1, Sparc, Spop, Sptbn1, St3gal6, Stard7, Tacr1, Tcea3, Tcp1, Tgoln2, Timm10, Tle5, Tm9sf2, Tmed9, Tmem134, Tmem204, Tmem256, Tmem50a, Tmem65, Tpm1, Tpt1, Trak1,
Trappc13, Trim35, Tspan3, Ttc7b, Ubl3, Ugp2, Uqcrh, Urod, Use1, Vdac2, Vdac3, Vegfa, Vim, Wdr13, Wdr83os, Ybx1, Ywhae, Zc3h15-ps3, Zfand6, Zfp330, Zfp36l2, Zfp638

Down-regulated or lower (303):
Abhd18, Abra, Acads, Acsl1, Acta1, Actn2, Adamts1, Ahdc1, Ak3, Akr1a1, Akr1b1, Alas2, Alpk3, Anxa5, Aoc3, Araf, Arf4, Arf5, Arid2, Atf3, Atp5f1d, Atp5mc1, Atp5mc2, Atp5mc3, Atp5pb,
Atp6v1c1, Baiap2, Bcas2, Bckdk, Bmal1, Brd2, Bsg, Btf3, Btg2, C18h18orf32, Cacna2d1, Canx, Casq1, Casq2, Cavin1, Cavin2, Cavin3, Ccn2, Ccnd2, Cd74, Cdkn1a, Chd4, Chmp6, Chst10, Ckm,
Clic2, Clpx, Clu, Cnot8, Col4a1, Col4a5, Col5a1, Col5a3, Col6a3, Copa, Copb2, Cops9, Cox7a2l, Cpd, Cpt2, Crat, Csde1, Csrp1, Csrp3, Cstb, Ctbp1, Ctdsp1, Ctla2a, Cycs, Ddx6,
Dennd5a, Dkk3, Dot1l, Dram2, Eef2, Efr3a, Egln3, Ehd2, Ehd4, Eln, Fblim1, Fbxo6, Fhl2, Fos, Fxr2, G0s2, Gadd45a, Gda, Git1, Gja1, Gpx3, Grpel1, Guk1, Hadh, Hand1,
Hcfc1r1, Hhatl, Higd2a, Hipk1, Hipk2, Hltf, Hmgn1, Hopx, Hrc, Hspa5, Hspb6, Hspb7, Hspb8, Htra1, Htra3, Ibsp, Igfbp5, Immt, Inpp5a, Iqsec2, Itgb1bp2, Jup, Kank1, Kcnk3, Kcnt1,
Kiaa1191, Lage3, Lamb2, Lamtor2, Ldb3, Ldha, Ldhal1, Lias, Lman1, Lmcd1, LOC685548, Loxl1, Lrp1, Lrrc4b, Ltbp4, Lynx1, Macrod1, Maf1, Map1a, Map2k1, Mbd3, Mfap5, Mfge8, Mgat3, Mgp,
Mims1, Mpc1, Mpst, Mrpl16, Mrpl17, Mrpl45, Mrpl9, Mrps16, Mrps23, Mrps30, Msrb1, Mtch2, Mtus1, Myadm, Myadml2, Myl3, Mylk3, Nap1l4, Napa, Ndrg4, Ndufb10, Ndufs7, Nfib, Nnt, Nudt4,
Obscn, Osbpl9, Oxa1l, Pabir1, Pacsin3, Palm2akap2, Pdia3, Pdk1, Pdk2, Pdk4, Pdlim1, Pdlim3, Pfdn5, Pgam1, Pgk1, Phospho1, Pkdcc, Pkp2, Plaa, Plat, Plec, Plekhf1, Plpp3, Pmp22, Pmvk,
Pnpla2, Pnrc1, Pole4, Popdc1, Ppa1, Ppif, Ppp1ca, Ppp1r18, Ppp1r3c, Ppp1r9b, Ppp2ca, Ppp2r1b, Prph, Psma1, Psma4, Psma6, Psmb7, Psmd3, Psmd4, Ptgis, Ptgr2, Pxmp4, Rab11b, Rab5if, Raly,
Rarres2, Rcan2, Retsat, Rhoc, Rnf10, Rnf114, Rock2, Rpl10, Rpl10a, Rpl12, Rpl6, Rps10, Rps11, Rps20, Rpsa, Rrad, Rras2, RT1-Da, Rtl8a, S100a16, Sccpdh, Scoc, Septin4, Serf2, Sert1,
Sirt5, Slc25a20, Slc35f5, Slc38a2, Slc48a1, Slc4a3, Sln, Smad5, Smtn, Snw1, Sorbs2, Spink8, Srsf5, St3gal5, Stmp1, Stx17, Tagln, Tagln2, Taldo1, Tgm2, Tln1, Tmem14c, Tmem38a, Tmem50b, Tnfrsf12a,
Tnni3, Tnni3k, Tnnt2, Tns1, Tpd52l1, Tpm4, Tppp3, Tprg1l, Trim28, Trim72, Tsc22d1, Tsc22d4, Ttc1, Tubb4b, Txn1, Txnip, Ubqln1, Ucp2, Uqcrc2, Urgcp, Usp5, Vmp1, Wbp2, Xirp1, Ybx3,
Zbtb7a, Zeb1, Zfp36l1

Set: Doxepin-147 mg/kg in CMC-Rat-Heart-5d
